Hexokinase-Ii Duration Nkt Mtorc2-Akt GSE119346 1
Mus musculus, Enrichr library RNAseq Automatic GEO Signatures Mouse

Study: GSE119346
Set type: genes differentially expressed between conditions of a GEO RNA-seq study

Up-regulated or higher (250):
Gna11, Ranbp3, Pkp3, Rps12-ps5, Birc3, Heca, Cmpk1, Birc2, Map3k11, Mrpl44, Stk26, Gm7882, B3galnt2, Mkrn2, Cd53, Rnasek, Slc35a1, Pfn1, Rpl7-ps7, Thap7, Rrad, Bmal1, Washc3, Taf8, Gm12254,
Tsc22d2, Ube2g2, Tcn2, Stradb, Slc38a2, Pck2, Golga7, Mib2, Mblac2, Rpl3-ps1, Tcf3, Tmem185b, Asah1, Ggps1, Rhbdd1, Cmtm6, Rmnd5b, Cpsf7, Tbx21, Stx4a, Micall1, Rpl35a-ps5, Nsmce3, Ifngr1, H2-T24,
4833439L19Rik, Tspan3, Cd46, Trafd1, Ypel3, Ewsr1, Tbc1d23, Hmga1b, Epc2, Mapk8ip3, Inpp5k, Hexb, Exoc1, Zfp868, Gm20302, Mbd3, Elmo2, Ecsit, Zfp362, Ngrn, Arf5, Nfe2l1, Ppp4r1, Gnb2, Siah1a,
Qtman, Erdr1x, Mat2b, Mrtfa, Pitpnm1, Ctbp1, Pagr1b, Hacd2, Gm16335, C1galt1, Ecm1, Rpl35a-ps2, Ahcyl2, Cbfb, Mta1, Atf5, Sec11c, Gm8355, Coro2a, Trav11d, Coa5, Prr14, B4galnt1, Eif4ebp3, Chmp5,
Rps15a-ps5, Trmt112, Esyt2, Sh2b1, Slc39a1, Gbp8, Adgrl3, Rgs1, Echdc1, Gclm, Cab39, Rps3a2, Pdcl3, Cstf2t, Rictor, Haus3, Fastk, Mapk3, Kcnj8, Pgs1, Rab11fip2, Ppib, Ppm1j, Polm, Gvin2,
Zfp652, Bloc1s4, Herpud1, Ncoa2, Arhgef1, Pdcd2l, Hltf, Slc25a45, Gm6563, Ube2d1, Ero1a, S1pr4, Ppp5c, A630001G21Rik, Ncoa1, Srebf1, Dctn1, Gm28661, Acvr2a, Als2cl, Wdr73, Fbxl3, Sh3gl1, Capza1, Wdtc1,
Rps19-ps6, AW549877, Ppp2r3d, Gm20257, Rgl2, Setd1a, Snrpf, Ciao2b, Mboat1, Klc1, Ncoa5, Mettl3, Rell1, B2m, Abca2, Hprt1, Trib2, Cept1, Gm10029, Prrt1, Dctn6, GM20678, Ntaq1, Gm4631, Abtb1,
Gm43213, BC037034, Rpl35a-ps6, Abhd17b, Tpst2, Nt5e, Ppp4c, Sem1, Slc1a7, Rps6ka3, Calhm6, Gsta3, Edc4, Maml1, Cep89, Akna, Cyth3, Capn1, Snx1, Nisch, Slc25a17, Syvn1, Elk4, Samd3, Pde4dip,
Dcaf15, Rpl36a-ps2, Fam120a, Zfp433, Gm15950, Pts, Hyi, P2rx7, Abcb1a, Zswim8, Adgrl1, Nfkbiz, Tspan9, Fam98c, Dtx4, Dgat1, Tafa3, Tor4a, Pacsin1, Necap1, Unc50, NAT6, Rpl35a-ps3, Ncor2, Rpl35a-ps4,
Prox2, Rab19, Golph3, Bcl6, Ccnt2, Dhx32, Parp8, Stard3nl, Ica1l, Eif4ebp1, Cntn1, Arl4d, Gm10243, Ifitm10, Clcf1, Arpc1a, Srsf4, Lypla2, H2-T23, Zfp740, Lnpk, Cox18, Brat1, Gm42878, Setd6

Down-regulated or lower (250):
Brca1 Ccl25 Mfap3 Gm14410 Zfp318 Ptrh1 Mapk11 Dlg3 Zbtb10 Sphk1 Ptpn13 Atp5me Lhpp Erc1 Sh3pxd2b Alms1 Megf9 Tada2b Rnd1 Top2a Aff3 Tm2d3 Tgtp2 Hook1 Cldn34c1
Gbp5 Adora3 Adgra3 Zcwpw1 Rmi2 Cpd Vav2 Gm13135 Maml3 Smpd4 Ntmt1 Cd83 GM43738 Urod Atg101 Plscr3 5830417I10Rik Esco2 Perp Man2a1 Fosl1 Gm15542 Adamtsl2 Znrf3 Pomt2
Kif18a Ins2 Tmprss11d Ydjc Crtam Ccdc25 Tmeff2 Gzmb Gm15596 Shmt1 Lrp6 Zfp367 Ccne2 Wwc2 Dolk Rps12-ps4 Gngt2 Eid2 Zfp40 Pin4 Cisd3 Mpp3 Abitram Rars2 Pid1
Otud6b Exosc6 Cd59b Scimp Vcpkmt Ctf2 Ftsj3 Dtl Zbtb2 Obox3 2810039B14Rik Iapp H2bc23 Tmem97 Asf1b Tbc1d2 Tlr6 Drc5 Gatc Gatb Mad2l1 Pkig Tom1l1 Lad1 Lyrm7
Klk8 H1f4 Stard6 Nxn Skic3 Ankdd1b Atad5 Gm12978 Ntpcr Rsl24d1 Vash2 Tmem267 Alox8 Pop1 Zfp940 Dyrk3 Rpusd2 Cks2 Egln3 Slc15a4 Kyat3 Tyms Jpt2 Hexd Prmt1
Jam2 Dimt1 Gm18186 Usp38 Mis18bp1 Atp8b2 Inka2 Arl3 Tsen2 Slc9b2 Cenpc1 Camk1 Gm28956 Gcg Polr1b Plk3 Pdzd2 Ncan Hspd1-ps3 Pigw Mtus2 Alg8 Gm14849 Smyd2 GM10719
Klhdc4 Tgm4 Sinhcaf Supt16 Thyn1 Hmga1 Il17f Tmem238 GM21738 Cfap157 Ctc1 Mlkl Gm28438 Kctd14 Pclaf Ccl24 Havcr2 Pde5a Npl Klrb1a H2bc4 Eef1e1 Ung Pisd-ps2 Trp53rkb
Eif2b3 Nefh Sik1 Fhl3 Pole Bpnt1 Coq7 Mtln GM11168 Wdr5 mt-Atp8 Gm43309 Gm14150 2810025M15Rik Mt2 Gabarapl1 Rnf146 Rbpj-ps3 Rpl10-ps3 Chst11 Afmid Ptgdr2 Eri3 Rab34 Neu3
Scg2 Pask Immp2l Gm4076 Hes7 Sned1 Npy1r Slc7a2 Wnk3 Cenps Gm7094 Slc25a35 Ly6c2 Slc25a4 Tpbg Scarb1 Cpe Bak1 Lage3 Amz1 Ins1 Coil Zfta Syap1 Cd19
Nr1i3 Itm2a Ckap4 Pcdhga11 Rab32 Zfp97 Nol10 Trdmt1 Trav11 Gm17084 Gm20637 Ly6c1 Ndc80 STRA13 Mmp17 Gm3940 Tubb2a Gm1818 Procr Ube2c Ndufs6b Rpp30 Acmsd H2ac23 Tmod2
